# Dux (DataSet_11_345)

Organism: Mus musculus
Source: KnockTF
Method: differential expression after knockdown or knockout of a transcription factor or cofactor; direction is not given

Most changed genes, in the source's order (200):
Gm4847, Obox1, Duxf4, Nts, Cyp2j12, Rfpl4, Gm5127, Lin7a, Pramel61, Prr23a4, Obox5, Obox2, Fcgr1, Rgn, Ccl8, Rp1, Speer4c2, Ros1, Atp6v1g3, Ifng, Pramel5, Cyp7a1, Ankar, Ch25h, Gm5089,
Plcl1, Cyp2c39, Pdc, S100z, Tgm6, Dsg1c, Slc2a13, Iapp, Nanos2, Pramel4, AW011738, Tmem215, Ccdc78, Cypt2, Kcng4, Gm16063, Obox3, 4933408N05Rik, Pspn, Ceacam9, Sult1e1, A930018P22Rik, Gpr15, Slc22a8, Dsg1a,
Gm12633, Egr3, Tdpoz3, Zmynd12, Art4, Timp4, Ceacam18, Oog4, 4932414N04Rik, Ceacam19, Rgs4, Rab9b, Alyreffm5, Gm11544, Gzmn, Sctr, Acvr1c, Dok5, Ablim3, Neu4, Spon1, Skint10, Hoxb8, Defb45, Gabrr3,
4933406I18Rik, Gm13040, Pcdh9, Abhd16b, Aqp4, Tm4sf1, Il18rap, Hes2, Sox10, Tlr5, Tnf, 4921504E06Rik, Impg2, Ankrd63, Ccdc110, Cyp2w1, Clec1b, Myo16, Cd53, Gpr12, Krt84, Gprin1, Pappa2, Col4a3, Slc22a28,
Insrr, Ush2a, Myh15, Drd3, Fgf2, Vmn2r18, Col8a2, Gabrg1, Svs4, Krt24, Slc17a1, Prl8a8, Acot12, Fezf2, A1bg, Slc22a19, Clec3b, Fcamr, Fam227b, Tchhl1, 1700061I17Rik, CK137956, Pgk2, Nxpe2, Pate4,
Chrna3, Trf, Calm4, Nlrp4b, Scn11a, Havcr1, Mslnl, Kcnj1, Htr2c, Mrap2, Gpr61, Adamts12, Mbd3l2, Adamts16, Aym1, Atp10b, Ctsr, Jakmip3, AB124611, Musk, Pcdhb5, Mir185, Mir30b, Gpr139, Rnase13,
Serpina1d, Gm829, Sack1c, AW112010, Mir182, Serpina1c, Pramel57, 2700069I18Rik, Galnt2, G6pd2, Vmn2r79, Kdm4d, Hsd11b2, Fam186b, Mei1, Loxl4, 1600025M17Rik, Iqch, Serpinb9f, Lox, Casp4, 4930590J08Rik, Rai2, Msgn1, Klf17,
Gp1ba, 9130230L23Rik, Ppp1r2-ps3, Htr1d, Tnfrsf17, Tacr1, D7Ertd443e, Akr1c14, Tmem132e, Edn2, E130304I02Rik, Tmem178b, Ly9, Lsp1, Dapl1, A3galt2, Cd27, Kcnk10, Nxnl1, Fstl4, Zdhhc22, Prss43, Speer4d, 9230009I02Rik, Mir744
